Organism: Homo sapiens
Source: Enrichr library LINCS L1000 Chem Pert
Set type: genes differentially expressed after treatment with a drug or compound
Resource: https://clue.io/

Up-regulated or higher (46):
ABL1 ADCY2 ADH5 AFM AMDHD2 ARHGAP28 ARID4B ASRGL1 BCR BRF2 BTBD2 C2CD2 C2CD5 C6orf62 CA12 CACYBP CBFA2T2 CCL25 CFAP45 CHRDL1 CLCN7 CREB1 CROCC CYLD CYP3A43
DTL EP400 GNB5 GPATCH8 GRID2 IFNA2 JUN KLHL21 KLHL35 LSM14A MARS1 NAXD NR0B1 NR0B2 NTRK2 RBM15B RRP8 SLC27A3 TRIM13 ZXDB ZXDC

Down-regulated or lower (14):
CCZ1, HNRNPH2, SIGLEC8, PTMA, COL18A1, PLEKHH3, DDB1, ALDH7A1, BEX4, SPICE1, NRXN2, COPZ1, NR4A2, RUVBL1

Gene list: CPC006 RMUGS 6H-thioridazine hydrochloride-10.0
